Silenced gene: UGGT1
Species: Homo sapiens
Database: CM4AI KOLF21J CRISPRi Gene Perturbation Atlas, Harmonizome

Up-regulated genes (241):
ABCA10 ABCC9 ABCG8 ABTB3 ACKR3 ADCY1 ADGB ADGRF4 ADGRF5 ADGRG7 AFG2A ANGEL2 ARB2A ARGFX ARL5C ASAH1 ASB17 ASNS ATXN1L BAHCC1 BCL2L15 BHLHA9 BIN2 BMP3 BRF1
BTAF1 BTBD19 C13orf46 C1GALT1C1L C1orf146 C2CD4B CABP5 CACNA1A CACNG6 CALHM3 CATIP CBLIF CBLN3 CBX1 CCDC116 CD274 CDK2 CDKN2C CELF4 CERK CFH CIMAP1D CIMIP2A CNGB1 CRYGA
CSAG1 CSRP3 CYLC1 DCST1 DDX59 DEFB108B DEFB109B DPP8 EFCAB9 EIF4E1B EMC6 ENTHD1 EPN1 EPX ERICH3 ERLIN2 ETV3L FAAH2 FABP9 FAM240C FBXL22 FGR FOXO1 FRS3 GABRD
GDNF GDPD4 GEMIN5 GH2 GJD2 GLA GOLGA6A GPR17 GPR75-ASB3 GUCY1A1 H2AJ H3C13 H4C12 HAL HARS1 HEPN1 HID1 HSP90B1 HSPA1L ICAM2 IL21R IL33 ITGAD ITGBL1 ITIH3
KCND3 KCNF1 KISS1 KLF4 KLHL35 KLRG2 L3MBTL1 LAPTM5 LBHD1 LGI3 LHFPL7 LIF LOC122526780 LOC122539214 LRCOL1 LRRC47 LRRC61 LRRN4 LRRTM4 LST1 LY6G6D MAG MAP3K12 MEIOB MFAP5
MGAM2 MLC1 MLN MMP15 MPL MUC5B MYH4 NANOGNB NBR1 NCAN NDOR1 NEK7 NLRP14 NOX3 NPAS4 NPC2 NR5A1 NRGN NRXN3 NT5C1A ODF4 OOSP4B OR10G3 OR13G1 OR3A3
OR52N4 OR56B1 ORM2 P2RX3 PCDHGA7 PCNX1 PDCD1LG2 PDIA4 PGAM2 PHACTR1 PID1 PIP PLA2G5 PLOD3 PLVAP POTEJ PRM1 R3HDML RAPGEF4 REPIN1 RERGL RGL3 RHOH RNPS1 ROBO2
RPEL1 RSAD2 S100B SAMD5 SERPIND1 SLC28A1 SLC36A2 SLC5A9 SLC6A20 SLC7A4 SMAD7 SMIM13 SMIM35 SMIM5 SMLR1 SOX9 SPEF1 SPMAP2 SPMIP7 SPO11 SRGN SRMS SSTR1 SSTR4 STRBP
STS STX11 SULT2A1 TADA1 TAF9B TAS2R10 TBC1D10C TBC1D26 TDO2 THSD8 TMEM86A TMPRSS12 TMPRSS7 TNFRSF13B TNFRSF19 TNIP3 TPTE TREH TRIM42 TRIM7 TRPC7 TRPM1 TRPV5 TTC16 TTLL2
TXNDC8 TYR UBL4A UCHL3 UPRT UTS2B WDR37 WDR41 WHAMM WWOX XCL1 ZNF530 ZNF541 ZNF596 ZNF658 ZPLD1
